Organism: Homo sapiens
Source: Enrichr library RNAseq Automatic GEO Signatures Human
Set type: genes differentially expressed between conditions of a GEO RNA-seq study

Up-regulated or higher (250):
ABCC13, AC002543.2, ADAMTS4, AK3P5, ALOX12P2, ANKRD36C, ANOS1, ANOS2P, APLP1, ARMC3, ATIC, ATP5PDP4, B3GALT2, BCKDHA, BCORL1, BEAN1, BMS1P17, C12orf75, C16orf54, C1QTNF7, C20orf204, C7, CAP2P1, CC2D2A, CCNJP2,
CDC42EP1, CDH1, CDHR5, CELA1, CEP295NL, CHST5, CIART, CLC, CLIC3, CNTNAP1, COL8A2, CPS1, CSF2RA, CTB-167G5.6, CTD-2666L21.2, CTNNA2, CYP2F1, DDX11L1, DDX11L2, DDX3Y, DEPP1, DIXDC1, DMD, DMKN, DNAH7,
EEF1A1P4, EEF1B2P1, EIF1AY, EMX1, ERVFRD-1, F2RL2, FDX1P1, FLJ42102, FOXL2NB, FP325331.1, GAPDHP42, GCNT7, GJC2, GOLGA2P5, GRIP2, GSG1, GYPE, H2AZP4, HDAC4, HIVEP3, HNRNPRP1, HSP90AB7P, HSPA8P3, HSPE1P13, IFITM10,
IGF2BP1, IMPA2, INMT, INSYN2B, INTU, IQCF3, IYD, KCNJ13, KDM5D, KLHL29, KMT2D, KRT15, KRT18P57, LAMA1, LRRTM2, LYRM7, MARK2P8, MASP1, MID1IP1, MINDY4, MLANA, MOBP, MRPL37P1, MRPL53P1, MT-ND3,
MTND5P11, MTND5P2, MTRNR2L3, MUC5B, MUC6, MYADM, MYOM3, NAAA, NANOGP1, NANOGP4, NANOS3, NBPF15, NKPD1, NOS1, NPFFR1, NR1D1, NRXN3, NSA2, NT5C3B, ODCP, OPHN1, OR2A9P, P2RY8, PAK3, PALMD,
PARVB, PDHA1P1, PGCKA1, PGPEP1, PHYHD1, PLPPR3, PLVAP, POU5F1P4, PPP5C, PRDM5, PRKY, PRMT1P1, PRPH2, PRR27, PRSS23, PTPRZ1, RADX, RDH16, RGMA, RGS17, RP1-168P16.3, RP1-296G17.3, RP11-162A12.3, RP11-169L17.3, RP11-16E23.4,
RP11-177A2.5, RP11-182I10.2, RP11-193I22.2, RP11-231P20.6, RP11-254B13.4, RP11-271C24.3, RP11-288K12.1, RP11-295K3.1, RP11-343H5.4, RP11-364L4.1, RP11-393I2.2, RP11-3K24.3, RP11-417N10.5, RP11-430L17.1, RP11-454F8.2, RP11-462B18.1, RP11-475E11.2, RP11-486B10.4, RP11-507M3.1, RP11-571F15.2, RP11-571F15.3, RP11-5P18.1, RP11-635N19.2, RP11-665C16.1, RP11-680G24.4,
RP11-687F6.4, RP11-753B7.2, RP11-82O19.2, RP13-93L13.2, RP3-522J7.5, RPL13AP6, RPL23AP11, RPL29P25, RPL34P21, RPL3P6, RPS15AP6, RPS16P5, RPS4Y1, RTKN2, RYKP1, SACK1F, SAMD11P1, SDR16C6P, SEPTIN12, SEPTIN7P6, SERPIND1, SERPINE1, SERTAD4BP, SF3A3P1, SHANK1,
SLC25A33, SLFNL1, SPATA31G1, SPDYE9, SULT1C2, SULT1E1, SYN3, SYT12, SYT16, TACC2, TAS2R30, TAS2R31, TERB2, TFPI, THRA, TIPARP, TLCD3B, TLL2, TMPRSS11B, TMPRSS9, TMSB4Y, TNC, TNRC18P1, TNS2, TNXB,
TP63, TPMTP2, TRDV2, TRIM73, TSHZ2, TUNAR, TXLNGY, U51561.1, UNC5A, UPK1B, USP29, USP9Y, UTY, VASN, VWCE, WFDC1, ZBTB8B, ZCCHC24, ZFHX3, ZFY, ZNF154, ZNF415P1, ZNF442, ZNF610, ZNF812P

Down-regulated or lower (250):
SLC37A2, C1GALT1, ZNF638, FGFRL1, STS, ZSWIM6, CSF2RB, HELQ, CCDC93, PDP1, TMEM87B, DMTF1, PRKAB2, ZRANB2, FAM111A, ERO1A, UBA7, HGF, TBCK, RNF146, SMC1A, ZBTB26, IKZF5, PRKX, GORAB,
PPWD1, SLC16A6, GLUL, TTC9C, NOL11, PRDX2, ZNF613, FCGR1CP, ACVRL1, ZFYVE16, CARD8, FCGR1BP, BTF3P7, ZNF75A, ZNF23, ABHD10, USP25, BUD13, MATCAP1, PLK4, RP11-727F15.14, CDKN1B, EXOC1, TSPYL5, RPL17-C18orf32,
MMAA, VPS33B, TMEM71, DDX20, SMG8, MTRR, HORMAD1, ARHGAP26, P2RY13, MERTK, AP3M1, ID2, LILRP1, SDC3, FCGR2A, RHEBP2, PHF11, EPM2AIP1, TDP2, SEPSECS, SCO2, ZFX, PDE3B, MCTP1, GABBR1,
ZEB2, DNASE2, CTD-2370N5.3, VPS50, SLC25A28, TUT1, APOL2, UBE2W, TRIM25, UHRF2, SLFN11, CLK4, MAP10, TAB3, PUDP, ZDHHC23, OSER1, PRKAR1A, CLEC2B, SEC61A2, RP11-488L18.4, PARP9, TRPS1, PLSCR1, TIA1,
ZNF24, RTP4, EIF1AX, ZNF780A, CEMP1, GK, CXorf38, DDO, TMOD2, MPHOSPH6, CNOT4, C4orf33, NABP1, FAM120B, ETAA1, RIPK3, LINC02693, KCNJ2, JPH4, ZKSCAN8, CTC-432M15.3, ANKRD49, PRR16, ZNF518A, MRC1,
ZUP1, TLCD4-RWDD3, UBA1, CDC16, PEX1, ZFR, PDE4A, RMC1, KDM5C, ZNF57, ZNF93, ALS2, NEDD8-MDP1, MED7, CCDC14, IFI16, ZNF449, ZNF606, TFEC, TRIM23, SMPDL3A, SAMD9L, ZNF10, KDM7A, DOCK7,
SAT1, IQGAP2, LRRK2, MED23, TTC14, HELB, PKN2, PRKAR2B, OGA, MXD1, SCYL3, H2AC6, RP13-33H18.1, GALNT3, CDKL3, TMEM229B, SP1, TOPBP1, ZNF438, LMTK2, ADAMTSL4, RP11-745O10.4, FERRY3, CBLL1, CASP1,
RHOB, LILRB2, CCNT2, ZBED5, EDRF1, RBAK, INTS8, ZBTB6, ITGAV, ZNF18, GADD45B, CLDN23, STX2, TMTC4, PDPR, ODR4, ZSCAN26, MYSM1, RASA2, BTN3A3, INPP5F, CLIC4, H2BC21, XXBAC-BPG111L9.8, OLFM1,
KLF7, NOL8, XPO6, MINDY3, ARRDC3, RP11-383G6.4, IRF9, SIGLEC22P, ZNF266, ZWINT, CTC-429P9.4, EIF3C, ZNF691, ZNF180, RFC4, CPEB2, METTL18, BBS10, GPATCH1, VAMP4, PRPF39, TLR6, NRBP2, IDO1, NQO2,
KDM6A, NFE2L3, ARSD, RAPGEF2, OSBPL5, MICB, WASHC4, MAP3K8, ZNF267, STAT2, RACGAP1, TET2, CDC23, CTC1, MAP7D2, FHIP2A, POLD3, MLKL, MAK16, KLHL6, DDX3X, EEIG2, CLEC4D, KYNU, RELCH

Gene set: Mertk Based Ms Haplotype GSE77598 1
Study: GSE77598
